# GSE48812 7 V 10 SULFORAPHANE HUMAN

Organism: Homo sapiens
Source: Enrichr library RummaGEO DrugPerturbations 2025
Set type: genes differentially expressed after treatment with a drug or compound
Resource: https://rummageo.com/

Up-regulated or higher (699):
ABCA3, ABCF1, ABCF3, ABHD6, ABI2, ABI3BP, ABLIM2, ABLIM3, ACACB, ACE, ADAMTS15, ADAMTS20, ADARB1, ADGRB2, ADGRE5, ADGRL1, ADO, AFAP1, AFG3L2, AIF1L, AK1, AKAP1, AKR1B10, AKT3, ALAS1,
ALDH3A1, ALDH3B1, ALDH5A1, ALPP, ANAPC7, ANK3, ANKRD13A, ANKRD46, ANXA7, AP3M1, APBB1, APLN, APOOL, ARHGAP39, ARHGEF11, ARID5B, ARMC7, ARRDC2, ASAH2B, ASAP1, ASAP3, ASCL5, ASPH, ASXL1, ATOH8,
ATP1B1, ATP6V0E2, ATP8B2, AURKA, AVPR1B, AZIN1, B3GALNT1, B4GALNT1, B4GAT1, BAMBI, BHLHE41, BIRC5, BKGD, BLTP3B, BRSK1, C1orf216, C2CD2, C2CD3, C3orf18, C8orf33, C8orf76, CA5B, CABLES1, CABYR, CACHD1,
CALB1, CAMK2G, CAMKK1, CAND2, CASP2, CCDC47, CCDC86, CCDC9B, CCL28, CCND1, CCNH, CCNY, CD55, CD99L2, CDC25B, CDC27, CDH11, CDH2, CDK11B, CDK5, CDK5R2, CDKN2C, CDKN3, CDON, CDR2L,
CENPI, CENPL, CEP250, CFH, CFL2, CGRRF1, CHCHD1, CHCHD3, CHKA, CHRM3, CISD1, CLCF1, CLDN4, CLINT1, CLMP, CMBL, CNIH1, CNTLN, COG1, COL5A1, COL6A1, COL6A3, COMMD3-BMI1, COQ8A, CORO1C,
CPE, CPNE1, CREM, CRTAP, CSTF2T, CTNND2, CUL2, CYB561D2, CYBB, CYBC1, CYP1B1, CYP2U1, DCAF13, DCAF4, DDAH1, DDHD1, DDX10, DDX41, DDX56, DENND5A, DENND5B, DGAT1, DGAT2, DGKD, DHDDS,
DHH, DIO3, DIRAS1, DIXDC1, DKK1, DLG5, DNAJC22, DNAJC9, DNMT1, DOCK10, DPP4, DPY19L4, DSCC1, E2F1, E2F5, EBAG9, ECD, EEIG2, EEPD1, EFNB3, EFR3B, EGF, EHMT2, EIF2S1, EIF3H,
ELAVL2, ELF3, ELL3, ELMO2, ELOVL2, EMC7, EMILIN2, EML1, EN1, ENAH, ENO2, ENPP4, EPB41L1, EPB41L3, EPDR1, EPHA10, EPHA4, EPHA5, EPHX1, ERCC2, ERH, ERVK3-1, ESPL1, ETV1, EXT1,
EYA4, FAM13B, FAM149B1, FAM168A, FAM171A1, FAM20C, FAM216A, FBXL17, FBXO34, FERMT2, FGF13, FGFR1, FGFR4, FKBPL, FLOT1, FNBP1, FOXA1, FSTL1, FTH1, FTSJ3, FUNDC2, FUT8, FZD8, GAB2, GALK1,
GALNT15, GATA2, GBE1, GDF15, GEMIN5, GET3, GINS1, GLI3, GNA12, GNL3, GNPNAT1, GOLM2, GPD1L, GPHN, GPN3, GPR137C, GPR17, GPR37, GPRC5C, GRAMD1B, GSDMD, GSE1, GULP1, H1-0, H2AC6,
H2BC21, HGH1, HHLA1, HID1, HIVEP3, HLCS, HLTF, HLX, HOOK2, HOXA13, HOXB13, HPCAL1, ICAM1, ICMT, IFIT2, IFRD1, IFT81, IGFBP3, IGFBP4, IGFBP5, IL17RC, INHBB, INSYN2B, INTS11, IPMK,
IQCJ, IQSEC1, ITGA1, ITGBL1, ITPR1, JKAMP, JMJD4, JPH2, JRK, KANSL1, KANTR, KAT2B, KAT6B, KBTBD11, KCNAB2, KCNC3, KCNJ12, KCNMA1, KIAA0586, KIAA1549, KIF18B, KIF4A, KLF10, KLF11, KLHDC8B,
KNSTRN, KRABD4, KRI1, KRT80, KRT81, L2HGDH, L3HYPDH, LACTB2, LDLR, LETMD1, LIF, LMO7, LONRF3, LOXL1, LOXL4, LPCAT1, LPIN2, LRATD1, LRP12, LRRC20, LRRC38, LRRC58, LRRK1, LSG1, LSM12,
LTBP1, LYL1, LYRM7, MACIR, MADD, MAGEA3, MALSU1, MAN2A2, MANEAL, MAP1B, MAP3K12, MAP3K14, MAPRE3, MARCKSL1, MAST2, MAST3, MATN2, MAVS, MBTPS2, MCOLN1, MDFIC, MDM4, MED12, MESP1, METTL13,
MEX3A, MGA, MLEC, MLPH, MMAB, MMP16, MOXD1, MPP3, MRAS, MRPL58, MRPS30, MTCL1, MTERF3, MTFR1L, MUC2, MUC5AC, MYBL1, MYCBP2, MYD88, MYEOV, MYLK, MYPN, NAA40, NAP1L3, NAV2,
NBPF1, NCAPD3, NCAPG2, NDST2, NECAB1, NECAB3, NECTIN3, NEFL, NEGR1, NES, NEXN, NGLY1, NHERF2, NIPA1, NOL11, NPAS3, NPEPL1, NPEPPS, NPRL2, NR2F1, NRBF2, NREP, NRP1, NSF, NUB1,
NUFIP1, NUP210, OAF, OLFML2B, ONECUT3, OPN3, OR2W3, ORAI2, OSBPL1A, OTULINL, P4HA1, P4HTM, PAICS, PAIP2B, PALM3, PALS1, PAPSS2, PAQR5, PARD3, PARP1, PARP2, PARP4, PARPBP, PCID2, PCYOX1L,
PDE1C, PDE8A, PDPR, PEG10, PFKFB2, PFKFB4, PGBD1, PGM5, PHF20, PHKA1, PHLPP1, PIGC, PIGH, PIK3C2B, PIK3R3, PIP4K2A, PKN1, PLAAT3, PLCB4, PLCE1, PLCG1, PLCL2, PLEKHA6, PLEKHA7, PLPP3,
PODXL, POGLUT3, POGZ, POLA2, POLE2, POLM, POLR1B, POLR3A, PPARG, PPARGC1B, PPFIA3, PPIP5K2, PPP1CC, PPP1R16A, PRADC1, PRDX5, PRELID3A, PREX1, PRKAA2, PRKCA, PRKDC, PSEN1, PSEN2, PSMA3, PTDSS1,
PTGFR, PTK6, PTPRM, PTPRS, PXMP2, QTRT2, RAB15, RAB30, RAD51C, RAD54B, RALGPS2, RAP1GAP, RASSF3, RBBP5, RBM12B, RBM20, RBMS3, RBPMS2, RDH13, RECQL4, RHOBTB3, RHOF, RINT1, RIOX2, RNASE3,
RNASEH2C, RNF123, RNF144A, RPE65, RPP40, RPS6KC1, RPS6KL1, RRM2, RRP15, RRP1B, RRP9, RRS1, RSAD1, RTN3, RUMY1, SAMD4A, SAMD8, SAMHD1, SAR1A, SCAMP5, SCCPDH, SCGB3A2, SCML2, SCN8A, SCRN1,
SDHD, SEC24C, SEH1L, SEMA7A, SENP2, SEPTIN6, SERPINB7, SGCB, SH3RF3, SIM2, SIMC1, SIRAL1, SIX2, SKA3, SLC12A6, SLC16A14, SLC25A19, SLC25A20, SLC25A21, SLC25A42, SLC26A11, SLC2A10, SLC35B1, SLC35B4, SLC35F2,
SLC39A9, SLC41A2, SLC45A3, SLC49A4, SLC4A2, SLC6A6, SLIT2, SMAP2, SMARCA1, SMKR1, SNAP47, SNAPC1, SNPH, SNTA1, SPATC1L, SPIRE1, SPTSSB, SRGN, SSTR5, ST3GAL1, ST3GAL4, ST6GAL2, STARD9, STAT1, STAU2,
STC2, STRADB, STRIP2, STYX, SUCO, SUPV3L1, TACC1, TACR1, TBL1X, TBX3, TCF15, TDRKH, TENT5A, TERF1, TEX2, TFAM, TFB2M, TFF1, TFF2, TFPI, TFRC, TGFB2, THEM6, TIMCC, TIMM21,
TIMP2, TLCD4, TMCC2, TMEM109, TMEM120B, TMEM184A, TMEM200C, TMEM254, TMEM260, TMEM263, TMEM63A, TMEM64, TMEM65, TMEM9, TMPRSS4, TMT1B, TMTC1, TMX1, TMX2, TNFRSF11A, TNNT1, TNS3, TONSL, TOX4, TP53BP1,
TPD52, TPX2, TRAIP, TRAPPC4, TRERF1, TRIM37, TRIM54, TRMT5, TRMT61A, TRPM2, TSPYL5, TTC14, TTC28, TTC7B, TTLL11, TTYH2, TUBGCP5, TXNIP, TXNRD1, TYMS, TYSND1, TYW2, UBE2QL1, UHMK1, URB1,
USP13, UTP20, VCL, VDAC2, VEZF1, VIRMA, VPS39, VTI1B, WDR3, WDR36, WDR43, WDR74, WDR89, WNK4, WNT10B, WNT9A, XPO4, XRCC2, XYLB, YIPF6, YOD1, ZBTB48, ZC3H10, ZC3H12C, ZCCHC24,
ZDHHC23, ZFAND1, ZFHX2, ZFHX4, ZFTA, ZMIZ1, ZNF107, ZNF14, ZNF22, ZNF28, ZNF320, ZNF322, ZNF331, ZNF354A, ZNF365, ZNF480, ZNF496, ZNF544, ZNF559, ZNF623, ZNF664, ZNF678, ZNF804A, ZWINT

Down-regulated or lower (880):
SRSF3, SERPINB8, KRT15, HSPA8, MXD1, CRKL, VPS37A, GFM2, PPP1R14A, SOWAHC, IRX3, PALM2AKAP2, SRFBP1, FN1, ACVR1, GPX7, SARAF, DNAJB4, CLSTN1, TFPI2, NLRP2, ALDH7A1, RAB25, RAD23B, ZNF219,
KIAA0040, EDEM1, TTC39B, GCNT1, LAMB3, BFAR, PTHLH, SPINT1, DEDD2, SLC16A2, EHF, DUSP6, RPL7A, WDR18, ARHGEF2, CYB5B, ANAPC15, RNF103-CHMP3, ARHGEF3, DHTKD1, M6PR, IGSF3, LYPD3, SCD, GLYCTK,
PLPP2, LPXN, PDE7A, CFH, OTUD1, SNAP23, HSD17B7, OSBPL9, GALNT14, FUBP1, ANO6, LMBR1, PTPN13, MPZL3, SHC1, SLC20A2, CA12, SQLE, NRG1, ABI1, APBB2, RBM23, RBMS2, HMGA2, DSPP,
ZNF274, DCTN6, SLAIN2, PLRG1, C6orf132, KDSR, RNF217, GPAT3, RAB31, DDR1, KIAA1217, SDCBP, PPP1R7, BMP1, THBS1, MVP, TPST2, NOLC1, ITGA5, GJB5, ZSWIM4, SPINT2, RETREG3, PSMD7, GSN,
SPESP1, FA2H, RIMKLB, CYP2S1, DRC11, SPCS3, FZR1, FDFT1, ANXA8L1, SCNN1A, EXT2, HOXD10, MLLT11, LYPLA1, TNFAIP1, MMUT, TMEM87B, CC2D1B, MREG, XDH, MAEA, JUP, SDK2, ZNF697, IDH1,
KLF3, MAP7D3, CDK17, F3, IFNGR1, ZBTB43, BTBD7, FLRT2, CLN8, AHSA1, SLBP, ANXA1, SLC31A2, KIAA0930, DIAPH1, SPARC, ARTN, ANXA2, ELMO3, LIPE, CARD10, UGCG, PRSS23, GAS6, CARD6,
SNX9, IRX5, SOAT2, FHIP1A, TNNC1, EML2, JOSD1, SH3BP1, NTM, CD274, LRIG1, MYO5B, CNBP, NAV3, CES2, G3BP1, GNG10, CAPN1, YBX3, SERINC2, PTPN1, RAB11A, CLDN7, DAZAP2, PLEKHA4,
COL4A1, LPCAT2, KRT16, CTBP2, PPP2R2A, GSPT1, KRT19, SESN2, MYL12B, CDHR1, TGFBR2, CA10, GSDME, SERPINH1, UBE2K, ZFAND6, ESRP1, LRRC8A, TMEM50A, PTPN3, HEXB, MCU, OAT, MXRA5, PSMB1,
CCNI, ARHGDIB, EGFR, GNAL, SACK1G, B4GALT1, KRT31, TMEM219, CDPF1, TREM1, SEPTIN2, CBFB, MDFI, MCC, LGALS9, KLHL28, IRX4, CCT4, GGACT, MVD, MYO1E, SFTPA2, GNAI3, COL22A1, C10orf95,
MARK3, FRMD4B, ARPC5, ADGRF4, INSIG1, ADAM8, ANKH, TANC1, SFT2D1, FST, AP1G2, TMOD3, CHST15, STK24, EDN1, PFKP, RNF144B, METAP1, CYP51A1, SPTLC1, CPEB2, ANXA4, MORF4L1, KDM1B, FAM110C,
TM2D2, CACUL1, ARK2N, NCSTN, CD109, CHMP1A, PPP4R1, PERP, CD24, FGFBP1, AQP3, CDH15, ATP10D, BLOC1S2, STAT5A, SYMPK, ITM2B, LMBRD1, IDI1, PSTPIP2, UBE2H, C1orf21, CCNC, GRHPR, ACLY,
LUZP1, NPC2, WDR37, TP53INP1, ZNF114, STK11IP, BCAT1, SIL1, TC2N, FLRT3, CLDN1, USP7, EFEMP1, KHNYN, GALC, TPM1, DGLUCY, GLRX3, CAPN6, ZFAND5, GM2A, TBC1D2, ARL4D, YTHDF2, MDM2,
SPRED2, SCGB1D1, ITPRIP, TNKS, SERPINA1, VLDLR, ERAP1, CEP89, XBP1, SNAI2, TOR1AIP1, PI4K2B, SGMS2, PLXNA2, LTBP3, SFPQ, CLN5, STX6, RBM12, SPTLC2, BRIP1, LYN, HBEGF, TAX1BP3, RYK,
CRK, PI4K2A, MYO10, HMGCR, BMAL1, SLC35D1, MCL1, COL7A1, TTLL3, NANOS1, KCNJ15, MEX3C, DERA, CAVIN3, CTDSPL, ARL4C, TFCP2L1, CTTNBP2NL, CELSR1, CASP4, CAP1, WHAMM, PDLIM1, CHAC1, MCMBP,
RBM14-RBM4, SLC71A2, TACSTD2, VPS4B, PDIA4, PTEN, SERPINE1, PTBP3, NDN, GLG1, KLK5, MPZL2, PLA2G3, GJB2, AFDN, CORO1A, IQGAP1, CAV2, TSPAN14, KDF1, LAPTM5, VSNL1, TENM2, ST14, LHPP,
DNAJA1, STAT5B, TGFBI, PICALM, CCN2, COPB2, GJB3, LTA4H, KREMEN1, ZNF506, FBXL5, BCL11B, CNOT7, GANC, KRT8, PLEK2, MBD1, SLC75A1, BAG3, PKP2, IARS1, KIF26B, FAF1, IRS2, SMAD1,
PDCD1LG2, CELSR2, ADAM17, AMOTL1, AKR1C1, TNFRSF21, KHDRBS1, NUDT15, RPL5, THSD4, ZNF229, ERC1, DUSP5, MMP14, HERPUD1, RAB2A, TES, TRIM29, CASP3, GRID1, EIF3L, GNG12, HAPSTR1, LRCH1, KRT23,
HMGCS1, RUSC2, NT5E, MICALL1, ZNF609, RGS20, LDHB, LPIN1, PTGFRN, PRKCQ, TUBB6, NIPAL2, RNASE7, SHKBP1, TMEM40, STAT6, CFAP251, KLF7, PADI3, CKMT1A, MYT1, PROM2, ELOVL6, MCPH1, ITPKC,
STAM, DUSP14, CANX, NRAS, CTNNA1, AKIRIN2, CHCHD5, SQOR, MARVELD2, AMIGO2, TJP2, NUDT4, GLMN, CNOT4, STARD4, CARD16, CTSH, KRT6B, ZC3H7B, LATS1, LONP1, CHMP1B, GPBP1L1, UBE2B, PEMT,
ZC3H7A, CCDC117, GARS1, EFNB1, LZTS1, IGFBP2, GPR87, DSG2, C14orf132, PCYT1B, REPS1, SVIL, ELOF1, ZSWIM6, NXN, DHCR7, MAPK1, GSK3B, RBM47, STING1, CTNNB1, SLC16A5, CHAMP1, TRAF4, EEF2,
AP2B1, DNAJB9, PTPN18, SMAGP, TSLP, CCND2, NFKB1, DNAJA4, RNF43, AMOTL2, LGALS3BP, LIN9, AP1M2, SH2D5, GABPB1, TPM4, PRKD2, GUF1, GRB7, PLEKHA1, GJA1, CMTM6, SERINC5, CORO2A, CSNK1G1,
AFAP1L2, ITGA6, GPX2, CSGALNACT2, KRT18, SLC6A11, CIC, TPBG, MTHFD1L, TMEM154, RNF111, ENTPD4, CHRNB1, NDEL1, NIPAL4, DEFB1, SGSM3, STK17A, DSE, PLK2, CNOT6L, CDK7, AKR1C2, ZNF516, MSLN,
TP53, MTMR3, UBA7, CXADR, COL16A1, LRRC8C, ERMP1, GCLM, FGF11, KLF6, COL4A2, TSPAN1, ZNF502, PAFAH1B1, ZNF655, DDHD2, INPP4B, CRYBG1, CD9, RPS3A, IRF6, ERC2, LAMA1, IGF1R, DIPK2A,
KLF5, MRGPRX3, ARRDC4, UBAP1, PPY, TDRP, RSPRY1, USP32, IL17RE, RTN4, TMBIM6, DUOX1, DDIT4, HEPHL1, SLC25A1, SLC44A1, SEMA3C, EXOC6B, BCL10, EPGN, NPC1, PTPMT1, KLF8, DCAF12, LEMD3,
SLC38A1, TAOK3, WNT5B, DAPP1, MAP1LC3B, RNF4, BNC1, TRIB3, NIPAL1, TINAGL1, TNFRSF10B, GNAQ, ATP6V0A1, ZFP36, STYK1, CWH43, DGCR2, HIKESHI, TM7SF3, TP63, SREBF1, ARL6IP5, PTGES3, ADD1, APOE,
PLAT, TRIP6, HACD4, LGALS7B, SYK, DSC3, RIPK2, CTSB, DHRS1, TMBIM1, VCP, PPP2CB, ZNF410, MYH9, FKBP1B, TOMM20, EIF2AK3, LDLR, MAPK8, PLAG1, IGF2, BRINP1, DYNC1I2, PALLD, N4BP1,
TXNDC11, ACKR3, KPRP, HTRA1, DGKA, PLAUR, CTNNBIP1, EZR, HIP1R, MOB3C, LIMA1, LGALS9C, ITFG1, TRAF3IP2, CD44, PTGS1, MIDN, PAPSS1, PKN1, RNF128, MIEF2, PDCD6, FAT1, CCNG2, CNTN1,
KCNH8, CEACAM19, MMACHC, GOSR1, MYORG, TNFRSF10D, COL17A1, UGT2B7, ARPC2, TRIM22, HOXA1, ATF4, BPNT2, ZNF486, PROSER1, TIMM10B, DCTN5, PITPNB, GDI2, NSMAF, SEPTIN11, OSTF1, HSPG2, FKBP5, HOXD9,
MAPK13, ITGB5, DNMBP, SREBF2, PCDH7, SLFN5, ABL2, UBQLN1, KRABD1, SMOC1, MTHFD2, NUFIP2, HOXD11, MYO18A, DNAJA2, LITAF, NCOA4, RAB14, CDC42BPG, SLC7A1, TUBA1A, PRICKLE2, STX3, CYRIA, TNFRSF1A,
FASN, ARL6IP1, CD59, RBFOX2, CDH13, BACC1, SLCO3A1, CCDC120, SPRR2D, TAF9, NAA60, SLC14A1, ATP6V1H, XG, SREK1IP1, MSL2, LAMA4, KLK13, LATS2, SNN, TUSC3, EP300, VPS35L, RSL24D1, RNF141,
PTK2B, HIPK3, AREG, KAT2A, SPINK7, SOX2, ATXN1L, AP1G1, SPRR2E, PDLIM5, HNRNPM, METAP2, PTK7, PRXL2A, NIBAN1, CD74, MOB3B, KDM5A, IL1RAP, ATP12A, HSP90AB1, SULT1E1, TNKS2, MRFAP1, WDR1,
DKK3, BTBD10, NDFIP2, EMP1, ETS1, CEMIP2, IER5, ADIPOR2, F11R, MAP7, AOC3, RAB1A, ZC3H12A, COL4A6, MTMR9, WTAP, COMT, DHCR24, DHX58, XPR1, LIPG, RRAS, ABAT, GALNT3, HMOX1,
CLCN6, PGF, HSPA5, WDR47, TCP1, SH3PXD2A, TSPYL1, RASAL2, APTX, RADX, SERPINB13, HADHB, GCLC, MSMO1, CRCT1, COL8A2, TMEM68, PYCARD, ITGB4, RAP1GDS1, UGT1A6, NRCAM, RC3H1, UBE2D3, LAMC1,
TMEM141, MANSC1, ERCC1, KLK10, CCN6, JAG1, BRD1, ABRACL, IFI16, STOM, SERPINB2, ENTPD7, PTPN9, SLC30A1, WNT7A, TMT1A, CALM3, SERPINB5, TM4SF1, KDELR2, NPTN, VWA1, MAST4, HES2, PELI1,
HSPA1B, RCC2, PPL, CAV1, HNRNPK, PHKB, ADGRL2, MYO1D, SORL1, AKR1B1, ZFAND2A, UQCRC2, RFLNB, PCSK9, NHSL1, IL33R, PLCH2, ADAM28, TNFRSF19, FKBP10, NBR1, DGCR8, CTSV, SERPINE2, ADGRG1,
ARMCX2, PABPC4, KIAA0232, ZFP36L1, GRK3

Study: GSE48812
